Gene list: LJP005 SKBR3 24H-CP-724714-10
Species: Homo sapiens
Database: Enrichr library LINCS L1000 Chem Pert
Set type: genes differentially expressed after treatment with a drug or compound
Resource: https://clue.io/

Up-regulated or higher (84):
- KCNMA1 (potassium calcium-activated channel subfamily M alpha 1)
- SRGN (serglycin)
- WFDC2 (WAP four-disulfide core domain 2)
- TMEM63A (transmembrane protein 63A)
- NUCB2 (nucleobindin 2)
- SAT1 (spermidine/spermine N1-acetyltransferase 1)
- HES1 (hes family bHLH transcription factor 1)
- TMPRSS3 (transmembrane serine protease 3)
- SLC2A10 (solute carrier family 2 member 10)
- SCARB2 (scavenger receptor class B member 2)
- ARHGAP29 (Rho GTPase activating protein 29)
- CPD (carboxypeptidase D)
- C1orf54 (chromosome 1 open reading frame 54)
- DEFB1 (defensin beta 1)
- PIK3IP1 (phosphoinositide-3-kinase interacting protein 1)
- PLA2G15 (phospholipase A2 group XV)
- SLC67A1 (solute carrier family 67 member 1)
- GALNT7 (polypeptide N-acetylgalactosaminyltransferase 7)
- EFNA1 (ephrin A1)
- ELF3 (E74 like ETS transcription factor 3)
- RGS2 (regulator of G protein signaling 2)
- LOC100272216
- HMGCS2 (3-hydroxy-3-methylglutaryl-CoA synthase 2)
- DSP (desmoplakin)
- CCNG2 (cyclin G2)
- KAT6B (lysine acetyltransferase 6B)
- XBP1 (X-box binding protein 1)
- IFI27 (interferon alpha inducible protein 27)
- FXYD3 (FXYD domain containing ion transport regulator 3)
- CD163 (CD163 molecule)
- CAPN1 (calpain 1)
- MYLIP (myosin regulatory light chain interacting protein)
- HNMT (histamine N-methyltransferase)
- FBLN1 (fibulin 1)
- MECOM (MDS1 and EVI1 complex locus)
- SPDEF (SAM pointed domain containing ETS transcription factor)
- DDX17 (DEAD-box helicase 17)
- SYT17 (synaptotagmin 17)
- CES1 (carboxylesterase 1)
- ADIRF (adipogenesis regulatory factor)
- STXBP2 (syntaxin binding protein 2)
- SELENBP1 (selenium binding protein 1)
- IGF2BP3 (insulin like growth factor 2 mRNA binding protein 3)
- KRT19 (keratin 19)
- SCGB2A1 (secretoglobin family 2A member 1)
- PLCB4 (phospholipase C beta 4)
- S100A9 (S100 calcium binding protein A9)
- SCPEP1 (serine carboxypeptidase 1)
- SLC39A8 (solute carrier family 39 member 8)
- PLTP (phospholipid transfer protein)
- SCGB1D2 (secretoglobin family 1D member 2)
- TNFSF10 (TNF superfamily member 10)
- CST1 (cystatin SN)
- MVP (major vault protein)
- KLHL21 (kelch like family member 21)
- SCNN1A (sodium channel epithelial 1 subunit alpha)
- CEACAM6 (CEA cell adhesion molecule 6)
- VTCN1 (V-set domain containing T cell activation inhibitor 1)
- EHF (ETS homologous factor)
- BLVRB (biliverdin reductase B)
- MYO6 (myosin VI)
- MEIS1 (Meis homeobox 1)
- ERBB3 (erb-b2 receptor tyrosine kinase 3)
- ID4 (inhibitor of DNA binding 4)
- NIBAN1 (niban apoptosis regulator 1)
- PLAAT4 (phospholipase A and acyltransferase 4)
- FOXF1 (forkhead box F1)
- MUC1 (mucin 1, cell surface associated)
- CDKN1C (cyclin dependent kinase inhibitor 1C)
- FAM107A (family with sequence similarity 107 member A)
- REEP1 (receptor accessory protein 1)
- ELAPOR1 (endosome-lysosome associated apoptosis and autophagy regulator 1)
- HEY1 (hes related family bHLH transcription factor with YRPW motif 1)
- WIF1 (Wnt inhibitory factor 1)
- CLMN (calmin)
- ENPP4 (ectonucleotide pyrophosphatase/phosphodiesterase 4)
- PERP (p53 apoptosis effector related to PMP22)
- COLEC12 (collectin subfamily member 12)
- TRPM4 (transient receptor potential cation channel subfamily M member 4)
- CFD (complement factor D)
- TACSTD2 (tumor associated calcium signal transducer 2)
- BTG1 (BTG anti-proliferation factor 1)
- CLDN8 (claudin 8)
- RARRES1 (retinoic acid receptor responder 1)

Down-regulated or lower (34):
- AEBP1 (AE binding protein 1)
- ARPP19 (cAMP regulated phosphoprotein 19)
- BIRC5 (baculoviral IAP repeat containing 5)
- BZW2 (basic leucine zipper and W2 domains 2)
- CCND2 (cyclin D2)
- CDC20 (cell division cycle 20)
- CDC25A (cell division cycle 25A)
- EBP (EBP cholestenol delta-isomerase)
- EZH2 (enhancer of zeste 2 polycomb repressive complex 2 subunit)
- FAS (Fas cell surface death receptor)
- FEN1 (flap structure-specific endonuclease 1)
- GINS2 (GINS complex subunit 2)
- HOPX (HOP homeobox)
- HSPA8 (heat shock protein family A (Hsp70) member 8)
- HSPH1 (heat shock protein family H (Hsp110) member 1)
- JPT1 (Jupiter microtubule associated homolog 1)
- KIF20A (kinesin family member 20A)
- LAGE3 (L antigen family member 3)
- MELK (maternal embryonic leucine zipper kinase)
- MKI67 (marker of proliferation Ki-67)
- NOLC1 (nucleolar and coiled-body phosphoprotein 1)
- NPTX2 (neuronal pentraxin 2)
- PLK1 (polo like kinase 1)
- PPIC (peptidylprolyl isomerase C)
- PTPRN2 (protein tyrosine phosphatase receptor type N2)
- SKP2 (S-phase kinase associated protein 2)
- SNX10 (sorting nexin 10)
- SPP1 (secreted phosphoprotein 1)
- STMN1 (stathmin 1)
- TACC3 (transforming acidic coiled-coil containing protein 3)
- TGFBI (transforming growth factor beta induced)
- TMEM97 (transmembrane protein 97)
- TUBG1 (tubulin gamma 1)
- UPP1 (uridine phosphorylase 1)
